Organism: Homo sapiens
Source: CM4AI KOLF21J CRISPRi Gene Perturbation Atlas, Harmonizome

Up-regulated genes (261):
A4GALT, ACADL, ADAM7, ADAT1, ADGRG3, ADPRHL1, ADRB2, AJM1, AKR1C1, ALAS2, ALX1, ANAPC2, APBA2, APOBEC3G, ARHGAP20, ARMC12, ARSI, ASCL5, ASPG, BFSP2, BLNK, BLTP3A, BTBD16, C1RL, C3AR1,
C3orf22, CACNA1E, CACNA1S, CACNA2D4, CALY, CAMK2A, CAMKV, CASC3, CCDC154, CCNI2, CCR10, CD19, CD22, CD47, CD5, CD68, CEND1, CENPC, CFAP107, CFAP47, CHRFAM7A, CHST10, CLIP4, CLSTN2, CMTM2,
COL11A2, COLEC10, CPHXL, CR1L, CTSA, CWH43, CXXC4, DCAF6, DDAH1, DEDD, DND1, DQX1, DRC1, DSCAM, DUOX2, DUSP2, DUSP29, EBF2, EIF2S3B, ELN, EPHA10, ERFL, ERICH4, ERVW-1, ESPNL,
F5, FAM163A, FAM167B, FAM178B, FAM9C, FBXW12, FGF16, FGF8, FNDC1, FSHR, G6PC1, GABRA1, GABRB2, GAL3ST2, GAL3ST3, GAPDHS, GARIN6, GCOM1, GDF3, GDF6, GDF9, GFI1B, GGT5, GJD2, GOLGA8K,
GOLGA8N, GPR33, GRAPL, GSTA1, GTF2A1L, H2BW1, HAMP, HBE1, HCN1, HDAC5, HLF, HMGCS2, IDUA, IFI16, IGFN1, IHO1, IL21R, IL31RA, IL7, IRAG2, ISM2, ITGA4, ITGB3, ITPRIPL2, KANSL2,
KCNA5, KCNA7, KCND1, KCNIP2, KCNJ1, KCNJ8, KLHL35, KLK12, KLK7, LAMP5, LHX6, LIX1, LPAR5, LRRC24, LRRC3, LY96, MEIOB, MFAP4, MGAT2, MOGAT3, MORN3, MTARC2, MTNR1B, MYOCOS, NANOS2,
NBPF8, NCKAP1L, NECTIN4, NMBR, NOB1, NOX3, NPAS4, NPIPB2, NR2C2AP, NWD1, NXF2B, OCSTAMP, OR2B6, OR51M1, OSBP, OXER1, PACS1, PADI2, PAK1IP1, PATE1, PCDH9, PCDHB2, PCDHB6, PDZK1IP1, PEX11G,
PITPNA, PLCZ1, PPBP, PSPN, PTP4A1, RABEP2, RAD9B, RASSF6, RGPD1, RGS12, RGS13, RHOXF2, RIN1, RNF126, RNF141, RNF17, ROPN1B, RSPH6A, S100A14, SATB1, SAXO4, SCAMP3, SCARF1, SCNN1G, SELP,
SEMA3G, SFTPA2, SH3TC2, SHOX, SIGLEC15, SLC11A1, SLC16A8, SLC30A4, SLC4A7, SLC51B, SLITRK6, SMIM10L1, SMIM22, SMKR1, SMR3B, SNX31, SPACA9, SPATA18, SPATA2, SPI1, SPINT4, SPMAP1, SPRYD3, STAB1, STEAP4,
TAF7, TAPBPL, TBX20, TCEA3, TCF21, TEX12, TEX48, TEX52, TMC2, TMCO2, TMEM120B, TMEM86A, TMPRSS4, TMPRSS7, TNFRSF10C, TOPBP1, TP53BP1, TP63, TRIM42, TTLL2, UBQLNL, ULK4, VWA5B1, WDCP, ZAR1L,
ZC3H11C, ZG16B, ZNF230, ZNF257, ZNF407, ZNF467, ZNF497, ZNF527, ZNF560, ZNF750, ZSCAN31

Silenced gene: GUCA1A
